Gene list: Mt1G Luhmes Sensitive Neurotoxicity GSE150005 5
Species: Homo sapiens
Database: Enrichr library RNAseq Automatic GEO Signatures Human
Study: GSE150005
Set type: genes differentially expressed between conditions of a GEO RNA-seq study

Up-regulated or higher (250):
ABC7-42404400C24.1, ABCB6, AC004231.7, AC006116.27, AC010970.2, AC090498.1, ACTN3, ACTN4, AEBP1, ANGPTL2, ANLN, ARGLU1, ARHGAP9, ARID3A, ARID5B, ATF4, ATF6B, ATP2A1, B3GAT2, BAIAP2, BASP1, BORCS8-MEF2B, BP-2189O9.2, BTN2A2, C15orf62,
CALR, CCAR1, CCDC14, CCDC88B, CCNJL, CCNL2, CCNY, CDH15, CELF5, CERKL, CHCHD10, CHRNA9, CKS2, CLCN7, CLPTM1L, CMIP, COIL, COL5A1, COL6A1, CPLX3, CPSF7, CPVL, CSGALNACT1, CTPS1, CTSF,
DAZAP1, DDIT3, DDX21, DDX55, DNAJB11, DNAJC3, DPP9, E2F2, EFNA5, EIF5B, ELAVL3, ELMOD1, ESF1, EYA2, FAM222B, FANCG, FOXF2, FOXP1, FRMD6, FUS, GABRA3, GEN1, GIGYF1, GJA1, GNG11,
GOLGA2P10, GOLGA8A, GSTT2B, HEPACAM2, HERC2P2, HERC2P3, HERPUD1, HID1, HMGB1P5, HMGB3, HMGN2, HNRNPD, HRC, HSP90AA1, HSP90B1, HSPA5, ICOSLG, IFI44L, IFITM1, IFITM2, IGFBP5, IL2RA, INTS4P2, IP6K3, KCNJ3,
KCNJ6, KCTD12, KCTD6, LARP7, LCP1, LDB3, LILRA6, LRRC36, LUC7L, LUM, MAFG, MANF, MARS1, MAT2A, MCM3, MCM5, MCM7, MEIS2, MICALL2, MKI67, MMP2, MMP23B, MOGS, MORC2, MPHOSPH9,
MSI2, MST1R, MTA1, MTMR10, MYBBP1A, MYO10, MYO1G, NBPF26, NECAB1, NEUROD1, NFIA, NKD1, NKTR, NOMO3, NOP56, NOVA2, NPDC1, NPR2, NPTX1, NRBP2, NUDT16, NUTM2B, PABPN1, PAXBP1, PDIA4,
PDIA6, PHF20, PILRB, PKD1, PLEKHH1, PNPLA4, POLR3GL, POU2F2, PPIG, PPP1R17, PRDM16, PRKCH, PTER, PTGDS, PTGES3, PTPN14, PXDN, QKI, RASGEF1B, RBFOX3, RBM26, RBMX, RBMX2, RELA, RHOT2,
RIOX2, ROR1, RP11-1212A22.4, RP11-1280N14.3, RP11-235E17.2, RP11-293I14.2, RP11-597D13.7, RP11-762I7.5, RP13-1032I1.10, RPL21P28, RRP7A, SATB2, SCARA3, SCML2, SDF2L1, SEL1L, SEMA6A, SEZ6L2, SF1, SH3BGRL3, SLC44A3, SLC7A5, SLX1B, SNRNP70, SPC25,
SSBP3, STAG3L1, STK26, STOX2, STUM, SUGP1, SUSD2, SVIL, SYMPK, TAF1D, TAF3, TARDBP, TBC1D3F, TBC1D3I, TBC1D3L, TERT, TEX101, TFPI2, TGFB2, THOC2, TIA1, TIGD7, TMEM209, TMEM45A, TMEM67,
TNRC6A, TNS1, TOP2A, TPX2, TRIP6, TSPEAR, TUNAR, UBE2E3, UBE2G2, UGDH, USP18, USP36, WASH5P, WNK2, XBP1, XRCC3, YARS1, ZBTB7C, ZFHX3, ZMIZ2, ZNF165, ZNF232, ZNF83, ZNF93, ZNRD2

Down-regulated or lower (250):
ISY1-RAB43, ZNF81, ARHGEF12, MDP1, CTD-2192J16.20, USP9X, H4C11, CDR2L, TET2, ZNF669, MRPL41, TMEM33, USF3, SPTBN1, BIRC6, UBE2F-SCLY, FBLL1, SRGAP2, ANK3, CTNNBIP1, BLTP3B, DICER1, SPRING1, MGA, RP11-1035H13.3,
NICOL1, MIEF2, RP13-582O9.6, SLC5A3, NPR1, CTNNB1, SNRNP40, AC084219.2, FREM2, ERCC6L2, STMN3, HS6ST2, JUND, ACTG1P10, MIR1199, PTPRG, IL17RD, HNRNPUL2-BSCL2, H2AC19, CFAP43, HDHD5, KLHL11, ZIC1, LNX2, FEM1B,
MTCL3, FJX1, AL049829.1, FAM174A, RASSF2, C8orf82, TNKS, AKR1C1, CARD19, OLIG2, TMEFF1, HECTD1, SEMA4F, CORO7-PAM16, H2AC25, DTX2P1, SMAD2, DKK3, CHIC2, H2AC13, ECHDC3, CH507-9B2.1, SCN2A, DPYSL3, LOXL2,
TMEM9, CRABP1, RNF152, CNP, ZNF229, MIB1, LA16C-306E5.2, LLGL1, DST, KLHL35, TRIM65, ZNF805, TRIM35, PPP1R9A, FZD1, ZMYM4, GON4L, PPP6R3, WNK3, FAM169A, LCOR, GSTT2, BCL2L2-PABPN1, SLC10A5, CXXC5,
H2AC20, PFKM, SIRT2, GPR153, ZNF8, KIF26A, TUBB2A, ASXL3, PPP1R2, UROD, FAT1, ID4, RLIM, AKAP6, KIAA0930, MIER1, APH1B, AMOTL2, SPRYD3, HERC1, PIK3R3, TAFA5, DCBLD2, MEX3D, PLAA,
HGSNAT, TET1, PANX1, KRT34, BLCAP, GNB4, FGD4, ZXDB, TMOD2, PALM2AKAP2, NDUFV3, FAM168A, CNTN1, TUBA1A, MACF1, GREM1, SEC61A2, PCDHA8, EFNB1, PARM1, H2AC8, DNAJA2, NELL2, IPMK, TLNRD1,
IER5, PLPPR1, RPS10-NUDT3, EEPD1, SHC4, FUCA1, DUSP1, SLC25A33, MVD, ARHGEF26, OSTCP1, RP5-850E9.3, HS3ST3B1, JUP, ZFP64, APC, PCDHGA4, LRP12, CLIC1, FTCDNL1, H2BC10, TMEM65, ATL1, LRRC8B, CPEB4,
RAB2B, PLEKHH3, PPP4C, NRCAM, RNF182, RASA4B, USP37, SACS, CAMK4, NSG1, ITGB1P1, OSTM1, FLYWCH2, GPRIN3, PPAN-P2RY11, PEX13, HIVEP2, RGS8, NRSN1, LOC102724560, ATG2B, SDHAP3, BOLA2, AKAP3, ZNF428,
AKAP9, TTN, RP11-613M10.8, SPAST, H2BC21, LBH, RC3H2, RP11-574F21.3, RALGAPA1, PEPD, SCAP, TP53AIP1, GNPDA2, SP100, PPM1E, PSG2, RHOB, CDKN1C, SPRY4, RSBN1, STON2, NOP10, ZNF106, DOK4, LNPEP,
RTL9, H4C14, PLA2G1B, RPL32P3, ANKRD13C, SLC9D1, KLHL36, NCAPG2, USP24, SBF1, CDS2, EEF1A1P5, TUBB2B, POMK, SLC43A2, GAREM2, DOCK7, KLHDC8B, MMS19, MSX1, AMFR, TMEM200C, HAPSTR1, CCR10, PLCG2
